Mapping Allelome Tissue-Specific Allelic GSE75957 17
Mus musculus, Enrichr library RNAseq Automatic GEO Signatures Mouse

Study: GSE75957
Set type: genes differentially expressed between conditions of a GEO RNA-seq study

Up-regulated or higher (250):
6430548M08Rik, Acss1, Adcy8, Adra1a, Agt, Alcam, Aldh2, Aldh6a1, Alox12, Amigo1, Aox3, Aqp5, Arhgef28, Asns, Atp1b1, Atp8b1, B2m, B3galt2, Barx2, BC024139, Bhlha15, Bltp3b, Ca6, Cacnb4, Cask,
Ccdc107, Ccdc149, Ccl28, Cd24a, Cd44, Cd74, Cdkl5, Cdo1, Chmp4c, Cldn3, Clec2d, Clip4, Clstn1, Col6a6, Copz2, Cped1, Cracdl, Cracr2a, Cracr2b, Creb5, Ctsc, Ctsh, Ctss, Cyp2f2, Dbp,
Ddo, Dennd11, Dennd2d, Deptor, Dmd, Dnah11, Dpp4, Dpt, Dpyd, Dtna, Edaradd, Eef1akmt3, Egf, Ehf, Eif4ebp1, Elf5, Ell2, Enpp1, Ephx1, Erbb3, Ero1b, Exph5, Eya2, F5, Fam234b,
Fmn1, Fxyd2, Galnt3, Galnt7, Gcnt1, Ghr, Gm12338, GM15662, Gm15665, Gm21769, Gm34224, Gm34314, Gm5886, Gm7609, Gne, Gpd1, Gpr155, Gprc5b, Grhl1, Grk1, Grk3, H2-Aa, H3c7, H4c4, H4c6,
Herpud1, Cpd, Hook1, Ide, Igkc, Igkv15-103, Igkv3-7, Igsf5, Ikzf2, Irs1, Itpr1, Itpr2, Itprid1, Jam2, Kansl1l, Kat2b, Kcna1, Kcnj15, Kcnn4, Kdm7a, Kif1b, Klhdc7a, Klk1, Kyat3, Larp1b,
Lars2, Lcorl, Lnx1, Lratd2, Lrrc26, Map2, Mbnl1, Meis1, Met, Mfap3l, Mfsd6, Mia2, Mpeg1, Pip, Mtrnr2l7, Mucl1, Mucl2, Mup9, Myo5c, Naaladl2, Nbea, Ncald, Nf1, Nfib, Ngef,
Nipal2, Nnt, Nr1d2, Nr3c2, Osbpl6, P2rx4, Pam, Paqr6, Pck2, Pcmtd1, Pde3b, Pde4d, Pdxk, Phkb, Plcb4, Pon3, Ppargc1a, Ppm1k, Ppm1l, Ppp1r1b, Prkaa2, Prkar2b, Prlr, Prom2, Pycard,
Pycr1, Qtrt1, Rab3d, Rab4a, Rabgap1l, Ralgapa2, Rap1gap, Rap1gap2, Rassf10, Rbl2, Retreg1, Rhobtb3, Rhoq, Rpl10-ps3, Runx2, Scgb1b27, Scgb2a2, Scgb2b26, Scgb2b27, Scn1b, Selenbp1, Serp1, Sft2d2, Six4, Slc12a2,
Slc12a8, Slc16a2, Slc16a7, Slc2a5, Slc43a1, Slc5a1, Slc5a8, Smim14, Smpdl3a, Smpdl3b, Snhg11, Sntb1, Sorbs2, Sorl1, Sort1, Sp100, Sp140, Sptbn2, St6galnac1, Stap1, Sval2, Syne2, Syne4, Synm, Tc2n,
Tef, Tent5b, Tent5c, Tex15, Tfcp2l1, Tgfb2, Tifa, Tll1, Tlx1, Trabd, Trim2, Trim24, Trip11, Trps1, Tspan13, Ttc39b, Ttpa, Uap1, Unc13b, Wfdc12, Wfdc18, Wnt4, Zbtb20, Zfp827, Zfyve9

Down-regulated or lower (250):
Ankrd33b, Thbd, Gm10182, Slc16a1, Tfpi, Gm13341, Flvcr2, Fam90a1b, Hbb-bt, Serpinb9e, Ctsq, Hmgn2, Rhox9, Mrps6, Pard6g, Vcl, Zwint, Mtmr4, Slc13a4, Eps8l2, Emilin1, Nrk, Ctsr, Slc40a1, Arhgap10,
Uba6, Ndrg1, Fnd3c2, Cd93, Alpl, Atxn10, Pdlim1, Prdx4, Col4a2, Gm15427, Dysf, Plat, Cd320, Trim41, Igfbp2, Lgals1, Mgat5, Las1l, Gm11407, Rassf6, Sparc, Slc16a3, Phf13, Fbxl19, Vnn1,
Sfmbt2, Ehd1, Ghrh, Rsad2, Unc119b, Zim1, Fabp3, Bbx, Stard8, Krt19, Ube2z, Zfp36l3, Natd1, C2cd2, Grb10, Carmil1, Pdzk1, Cited2, Trap1a, Exoc3l4, Septin4, Snap91, Tgm2, Gnai2, Tfrc,
Obsl1, Pde10a, Samd8, Rxra, Epop, Arhgap28, Synb, Vat1, Marcksl1, Map4k4, Tgm1, Serpinb9f, Pdgfrb, Tdrp, S1pr2, Serpinb9b, Arid3a, Rnd2, Septin5, Tmem37, Jade3, Stra6, Hand1, Sin3b, Gpc1,
Fbxw8, Hba-x, Pabir2, Folr1, Rflnb, Tmem150a, Tinagl1, Palm, Tagln2, Plxnb1, Nup62cl, Podxl, Ca4, Myl12a, Rap2c, Igf2, Lgmn, Zfp655, Ass1, Adra2b, Slco4a1, Slc16a9, Ubb, Amot, Hic2,
Magel2, B3gnt7, Arhgdia, Slc30a1, Tfap2c, Anxa2, Nxf7, Tuba1b, Lgals9, Chrdl1, Dusp9, F2r, Itga3, Zfand2a, Cited1, Itpk1, Rhox5, Rps2, Wnk3, Tnfaip2, Basp1, Fn1, Itm2a, Rbms2, Nid2,
Tpm4, Maged1, Vasp, Igf2bp2, Fbxo21, Ezr, Rhox6, Efnb1, Myl4, Fignl2, Cul7, Magea9, Pex5, Map1b, Bex1, Gjb2, Nos2, Plac1, Cts6, Cdh3, Nid1, Mest, Arhgef6, Lasp1, Myh10,
Peg3, Gm13339, Ywhag, Magec2, RP23-325D10.3, Slc4a2, Cul4b, Slc2a1, Zfp568, Fthl17a, Lepr, Pip5k1a, Hsp90aa1, Cyb5r3, Pard6b, Anxa11, Prl2b1, Adgrf5, Mbnl3, Bclaf3, Esam, Oaf, AU015836, Gm6863, Odc1,
Cdkn1c, Dnaja1, Arf2, Abcb1b, Lamc1, Bcar1, Sdc1, Slc45a4, Gm27179, Afap1l2, Gm8797, Maoa, Gata2, Phactr1, Serpinb9c, Shroom4, Zfp667, Clip2, Hba-a2, Rybp, Tmem106a, Gm13340, Ctsj, Klhl13, Klf6,
Lipg, Poldip3, Dlx3, Hsd17b2, E2f8, Gm6325, Pparg, Cdh5, Gm15542, Slc39a14, Gnb1, Mov10, Slc6a2, Slc38a4, Pramel13, Dhcr24, Sct, Hbb-y, Bicdl1, Brms1l, Peg10, Lama1, Rbms1, Gm2a, Tbc1d10b
